# LJP006 HA1E 24H-A443654-1.11

Organism: Homo sapiens
Source: Enrichr library LINCS L1000 Chem Pert
Set type: genes differentially expressed after treatment with a drug or compound
Resource: https://clue.io/

Up-regulated or higher (200):
COL15A1, ADAMDEC1, GPM6B, TRPS1, MEF2C, COL21A1, CCL8, FXYD3, CTSC, SPRY1, GUSBP3, SORBS1, CDK5R1, GZMH, TRDV3, AHR, PTGER4, RNF144A, ELOVL4, MYO5C, SPRY2, CFDP1, CYP4B1, CCR1, DCAF10,
LST1, SELENOP, ZNF304, CST3, TPSAB1, CRABP1, AIF1, COL9A2, RGS16, ERBB3, ZNF91, CXCL10, CD93, SCGB2A2, TSPAN7, F13A1, TMEM35A, TMEM158, CDC50B, GLUL, PLEK, SERPING1, CYP26B1, ELMO3, ZNF264,
PAN2, GPM6A, FCER1G, MINDY1, PELI2, MAFB, CXCR4, GAD1, RGS5, SCG2, AGT, SEPTIN4, PAK6, ENPP2, LGALS3, SPDEF, CPE, DUSP4, H2AC6, IGHMBP2, IRX5, CA11, CSTA, ADIRF, CP,
CEBPD, SCGB1D2, SERPINF1, CD300A, ADCY1, CD163, GPNMB, GPC4, VPS13B, CFB, PPP1R10, RTN1, CCL5, PHLPP1, TMT1A, ST18, BCL6, CCN3, NPTX2, ESR1, FEZ1, MXRA5, BIK, CCND2, SPON1,
TPP1, NBEA, PLEKHF2, H2BC21, CD14, IDO1, TIMP3, RGCC, TOX, SULF1, H1-2, CXCL9, S100A8, SCGB2A1, PER2, TFAP2A, BHLHE41, COL11A1, OLFML2A, PLXNC1, MUC16, ELANE, SSPN, ASPN, HNMT,
MS4A4A, PCSK1, H2BC5, C1QB, SFRP4, IFITM1, FRY, HOMER3, TRD, STON1, ZFP36L2, SCG5, LYZ, RAP1GAP2, PRSS16, LAMP2, FAM131A, CASP1, TENT5A, ZNF551, INAVA, ANGPTL2, NKG7, RCAN2, GUCY1B1,
SPARCL1, ADGRF5, UBE3B, MNDA, RSL1D1, EDNRA, PABPC4, RPL28, KCNJ2, TWIST1, NR4A2, SERPINI1, TRIM36, NID1, PLXDC1, SNAI2, PTPRZ1, CHERP, SYBU, FCGR1BP, PEG3, CCL4, SEZ6L2, SOX2, CA2,
GATA3, EFNA1, TPSB2, SLC30A1, SLC1A3, FAM110B, ZNF573, MFAP5, JAG1, RNF128, PDZD2, INSM1, CD74, C3, NAP1L2, AKAP8L, ITM2A, MICOS10P1, SLC6A8, STK38L, A2M, AREG, FBXL12, SERPINA1, RNASE6

Down-regulated or lower (114):
AK1, AKR1B1, AKR1B10, ALCAM, ANP32E, ANXA3, APOBEC3B, ATP1B1, AURKA, BAG2, BIN1, BLMH, BLVRA, BNIP3, CBR3, CCNA2, CD24, CD59, CDH2, CKS2, COA3, COTL1, CSRP1, CYP1B1, DBI,
DCK, DLGAP5, EDF1, EIF5A, ELAVL1, FDFT1, FXYD2, FZD7, GALE, GCLM, GLIPR1, GLOD4, GPRC5A, GRSF1, GSTP1, GTF2A2, HAT1, HDAC2, HDDC2, HMGCS1, HNRNPD, HOXC6, HPF1, HSDL2, HSPA8,
IDI1, IGF2BP3, IGFBP4, IL6ST, INSIG1, ITGA6, LBR, LRBA, LSM6, LXN, MAD2L1, MAL, MALL, MSH2, MTHFD2, NEK7, NIBAN1, NIT2, NMI, NUCKS1, ODC1, PAX8, PDXK, PFKP, PGD,
POLE2, PSMD14, PSMG1, PSPH, RALB, RASA1, RCAN1, REXO2, RGS4, RPA2, RPL37A, RPS11, RRM1, RRM2, S100A11, SKIC8, SLC16A3, SORD, SPC25, SPCS3, SRSF3, STMN1, SUCLG1, TAGLN2, TBC1D4,
TMEM100, TMPO, TOP2A, TPM1, TUBB3, TUBB4B, TUBB6, TXN, TXNRD1, UCHL1, UGCG, VRK1, WDR1, ZNF185
